# Genes Down-Regulated In Expression In Cic Mutant Spinocerebellar Ataxia 1 Mice GSE32051

Organism: Homo sapiens
Source: Enrichr library HDSigDB Human 2021
Set type: gene signatures collected for Huntington's disease research
Resource: https://www.hdinhd.org/

Genes (10):
MFGE8, CCK, CD59, RPL13A, HMGCS2, FCGRT, KLK6, CIC, SERGEF, FABP7

Study: GSE32051
